PRODH
Homo sapiens, Harmonizome dataset CM4AI KOLF21J CRISPRi Gene Perturbation Atlas

Set type: gene perturbation
Association: gene-gene perturbation associations by differential expression of gene A following perturbation of gene B
Measurement: gene expression by RNA-seq

Increased expression (273):
CCDC13, TRH, CTRC, ACTG2, SPAM1, CD1D, MUC1, TM4SF1, TOMM20L, TM4SF20, UCP1, DSG3, SLC15A5, SLC26A3, MS4A4A, SLC6A2, PCDHB15, TLE6, PTPRB, HDC, CPNE6, SMPDL3A, SYCP2, GJA5, ELF4,
MYO7A, NOTO, TNFRSF13B, CSMD3, SCNN1G, CRYGB, PTK6, FAM216B, MYO16, CPLX4, LDHC, ACY3, OIT3, PRR22, PRR29, EVPL, CFAP54, NPIPA8, HIPK4, SHE, GABRA6, C19orf67, KCNRG, BHLHE40, TMEM72,
GLRA3, RGPD3, CPB1, MROH6, CRIP1, LACTBL1, CCDC38, NWD1, GOLGA6L4, OR56B2, SPACDR, TAFA3, H1-6, GOLGA6L7, GNGT2, TMOD1, OTOA, UCMA, SCEL, MGAM, ACER1, SPI1, DUSP29, CHCT1, MEIOSIN,
TEKTL1, ZC3H11C, PRR20G, FAM240C, EXOC1L, TNS1-AS1, SRARP, CTXND1, SPAAR, H4C12, IQCN, MAJIN, HTRA4, RHCE, NPIPB8, FAM131C, TIMD4, CP, SAA1, OVOL1, PRR4, OR2L8, NPIPB9, HCN2, MSX2,
ULBP2, ASIC4, ABCB11, CDKL4, DUSP8, DNAAF1, ADRB3, WDR64, MYPN, GPR37L1, OR51M1, LY6K, HTR3E, GATA1, CSAG1, POU2F3, NR1I3, LRRC36, LHFPL3, RSPH10B2, CXCR4, ANKRD63, CDHR2, UGT2B10, SPINK9,
SLC6A13, CDH10, CLEC4G, PEBP4, CCDC27, ODF1, GSTT2B, ADGRA1, MBOAT4, TFAP2E, NPPA, ITGBL1, GNA15, ZNF132, ARHGAP20, NIM1K, SHOX2, POF1B, GPR12, EHF, OLFML1, TMEM139, CDK20, CYTH4, RIBC1,
CALY, MOBP, LGALS14, GPR149, ESPNL, GJB6, LAMB4, TTC22, ZPBP, FCER1G, SLC36A2, CLEC4A, HSD11B1, DHH, PDZRN4, FBXL22, PRPH, FSHR, SAMD5, CALR3, KCNV1, CRYBA1, LSMEM1, NTN5, NR5A1,
DAW1, GOLGA8M, CD80, NPR3, PSD4, CD37, ZNF534, SLC30A10, PITX3, LRRC26, KCNK15, OR56B1, PF4V1, IFITM10, TRPM5, TAS2R46, CIB4, EPN3, SYTL4, GRAP2, OR5A1, SOST, ANKRD31, GABRD, CALML6,
ACSM1, APOL3, SMIM22, STAP1, FOSB, PMP2, ACSM4, ST8SIA4, PTGDR, DNAH2, PCDHGA12, METTL21C, BDH2, POLR2B, ZSCAN20, ATF7, DAAM2, PDE4B, GINS4, CBX1, SEMA3D, DHX38, PGRMC2, SLC16A12, MYRFL,
MSH4, ZNF251, KIAA0753, GATAD2A, FNBP1L, DCC, SGCZ, UBXN4, LETM2, TUT7, PTPMT1, PYROXD2, TVP23A, GOLIM4, C10orf88, UMPS, MYO1F, JAM2, FGFR1, JARID2, RNMT, ZNF92, EIF2B5, PLOD2, DLG5,
ARF6, TMEM128, GPR180, MARCHF7, SPESP1, ARFIP1, PGAM2, SHOX, CGAS, PRTG, SLC2A13, MKNK1, CUL7, SH3D19, ZFP91, CCDC149, SLC10A3, RAB6B, CAPNS1, SNTB1, MBD2, RASAL1, EPHA6

Decreased expression (127):
- TRAM1L1 (translocation associated membrane protein 1 like 1)
- SLC16A6 (solute carrier family 16 member 6)
- MAGEA4 (MAGE family member A4)
- SLC44A4 (solute carrier family 44 member 4)
- NPIPA2 (nuclear pore complex interacting protein family member A2)
- RASGRP4 (RAS guanyl releasing protein 4)
- CPED1 (cadherin like and PC-esterase domain containing 1)
- PCDH17 (protocadherin 17)
- IL15RA (interleukin 15 receptor subunit alpha)
- SLC46A1 (solute carrier family 46 member 1)
- SERTM1 (serine rich and transmembrane domain containing 1)
- CD36 (CD36 molecule (CD36 blood group))
- HSPB8 (heat shock protein family B (small) member 8)
- LRRC38 (leucine rich repeat containing 38)
- ANGPTL7 (angiopoietin like 7)
- GP1BA (glycoprotein Ib platelet subunit alpha)
- PROM2 (prominin 2)
- LHX6 (LIM homeobox 6)
- RAD21L1 (RAD21 cohesin complex component like 1)
- GPA33 (glycoprotein A33)
- SVOP (SV2 related protein)
- ADRB2 (adrenoceptor beta 2)
- HAL (histidine ammonia-lyase)
- GAS2L1 (growth arrest specific 2 like 1)
- CA7 (carbonic anhydrase 7)
- FBLN5 (fibulin 5)
- TNMD (tenomodulin)
- CCDC78 (coiled-coil domain containing 78)
- SYCP3 (synaptonemal complex protein 3)
- CNTN5 (contactin 5)
- ZNF223 (zinc finger protein 223)
- AZIN2 (antizyme inhibitor 2)
- EFCAB12 (EF-hand calcium binding domain 12)
- CCDC121 (coiled-coil domain containing 121)
- DNAAF3 (dynein axonemal assembly factor 3)
- ARL13A (ARF like GTPase 13A)
- BBS5 (Bardet-Biedl syndrome 5)
- NPIPA7 (nuclear pore complex interacting protein family member A7)
- WDR55 (WD repeat domain 55)
- SLC25A30 (solute carrier family 25 member 30)
- PPIG (peptidylprolyl isomerase G)
- PGAM1 (phosphoglycerate mutase 1)
- PPCDC (phosphopantothenoylcysteine decarboxylase)
- CLSTN2 (calsyntenin 2)
- STAT4 (signal transducer and activator of transcription 4)
- GAS1 (growth arrest specific 1)
- CTNNBIP1 (catenin beta interacting protein 1)
- SPRY4 (sprouty RTK signaling antagonist 4)
- RDH12 (retinol dehydrogenase 12)
- GPATCH3 (G-patch domain containing 3)
- KCP (kielin cysteine rich BMP regulator)
- FAT4 (FAT atypical cadherin 4)
- CDH3 (cadherin 3)
- NELL2 (neural EGFL like 2)
- ABCC6 (ATP binding cassette subfamily C member 6)
- ZSCAN16 (zinc finger and SCAN domain containing 16)
- SLC3A1 (solute carrier family 3 member 1)
- NFE2 (nuclear factor, erythroid 2)
- ADM5 (adrenomedullin 5 (putative))
- DNHD1 (dynein heavy chain domain 1)
- ZNF512B (zinc finger protein 512B)
- C6orf136 (chromosome 6 open reading frame 136)
- MPLKIP (M-phase specific PLK1 interacting protein)
- DNM1 (dynamin 1)
- UBE2D2 (ubiquitin conjugating enzyme E2 D2)
- TMEFF2 (transmembrane protein with EGF like and two follistatin like domains 2)
- STX4 (syntaxin 4)
- EMC7 (ER membrane protein complex subunit 7)
- NOXRED1 (NADP dependent oxidoreductase domain containing 1)
- ZNF619 (zinc finger protein 619)
- SRSF5 (serine and arginine rich splicing factor 5)
- PRPF31 (pre-mRNA processing factor 31)
- PELO (pelota mRNA surveillance and ribosome rescue factor)
- ADSL (adenylosuccinate lyase)
- LRRC41 (leucine rich repeat containing 41)
- CRTC2 (CREB regulated transcription coactivator 2)
- FBXO32 (F-box protein 32)
- PDGFB (platelet derived growth factor subunit B)
- FTCD (formimidoyltransferase cyclodeaminase)
- WLS (Wnt ligand secretion mediator)
- ZNF304 (zinc finger protein 304)
- TNNT2 (troponin T2, cardiac type)
- NAA25 (N-alpha-acetyltransferase 25, NatB auxiliary subunit)
- CYP2R1 (cytochrome P450 family 2 subfamily R member 1)
- S1PR3 (sphingosine-1-phosphate receptor 3)
- CDK2AP1 (cyclin dependent kinase 2 associated protein 1)
- TRAPPC6B (trafficking protein particle complex subunit 6B)
- ZSCAN26 (zinc finger and SCAN domain containing 26)
- CKMT2 (creatine kinase, mitochondrial 2)
- ZNF415 (zinc finger protein 415)
- POLR2I (RNA polymerase II subunit I)
- NUP37 (nucleoporin 37)
- SATL1 (spermidine/spermine N1-acetyl transferase like 1)
- WDR5B (WD repeat domain 5B)
- AP1G2 (adaptor related protein complex 1 subunit gamma 2)
- CRTAC1 (cartilage acidic protein 1)
- TGFBI (transforming growth factor beta induced)
- CRLS1 (cardiolipin synthase 1)
- SYAP1 (synapse associated protein 1)
- KHDRBS3 (KH RNA binding domain containing, signal transduction associated 3)
- MAP3K10 (mitogen-activated protein kinase kinase kinase 10)
- DDB1 (damage specific DNA binding protein 1)
- PRR11 (proline rich 11)
- STARD13 (StAR related lipid transfer domain containing 13)
- WDR18 (WD repeat domain 18)
- POLR2H (RNA polymerase II, I and III subunit H)
- PRICKLE2 (prickle planar cell polarity protein 2)
- TCERG1 (transcription elongation regulator 1)
- KAT7 (lysine acetyltransferase 7)
- DSCC1 (DNA replication and sister chromatid cohesion 1)
- PABPC5 (poly(A) binding protein cytoplasmic 5)
- HSD17B12 (hydroxysteroid 17-beta dehydrogenase 12)
- TNNI3 (troponin I3, cardiac type)
- TRAPPC5 (trafficking protein particle complex subunit 5)
- DDIT4 (DNA damage inducible transcript 4)
- MAN1C1 (mannosidase alpha class 1C member 1)
- FBF1 (Fas binding factor 1)
- SCARB1 (scavenger receptor class B member 1)
- YTHDF3 (YTH N6-methyladenosine RNA binding protein F3)
- PHOSPHO2-KLHL23 (PHOSPHO2-KLHL23 readthrough)
- GJC3 (gap junction protein gamma 3)
- LGALS3 (galectin 3)
- RNPEPL1 (arginyl aminopeptidase like 1)
- RASL11B (RAS like family 11 member B)
- PCGF2 (polycomb group ring finger 2)
- SLC25A1 (solute carrier family 25 member 1)
- DBNL (drebrin like)
